# MGS1122 Murine E14 tongue Tgfbr2 conditional KO v WT GSE45968

Organism: Mus musculus
Source: Enrichr library SysMyo Muscle Gene Sets
Set type: genes differentially expressed in disease samples or models against controls
Resource: http://sys-myo.rhcloud.com/

Down-regulated or lower (111):
2310002L09Rik 5033430I15Rik Ache Actn3 Adamts20 Ampd1 Angptl1 Angptl7 Ankrd1 Arid5a Aspn Atp1b4 Bmp5 C1qtnf7 Ca3 Ca8 Calcb Ccdc141 Ccdc86 Ccne1 Cdh4 Cited1 Cldn5 Col19a1 Cpa3
Cyp1b1 Cyp26b1 Dact1 Dbx1 Dcx Ddn Dmp1 Epha4 F13a1 Fabp4 Fbln5 Fgf4 Fgf6 Fhl2 Fibin Fli1 Frmd3 Fsd2 Fzd8 Gas2 Gimap4 Gja5 Gpr17 Grem1 Hspb3
Igfbp3 Irgm2 Jcad Kcna5 Kera Lmod2 Lpar1 Lyve1 Marchf11 Meox1 Mfap4 Moxd1 Mrc1 Msc Mthfd2 Nkx2-5 Nkx3-1 Nnmt Nrap Ntn1 Ogn Pamr1 Pantr1 Pde1a Pdlim3
Pf4 Pgam2 Plac1 Plppr4 Pold2 Ppat Ppm1e Prepl Prokr2 Prom1 Prss35 Ptgir Rarres1 Rasl10a Rrm2 Scn3b Shisa2 Six1 Slc38a4 Stc1 Sulf2 Sv2b Syncrip Sypl2 Sytl2
Tbx15 Tecrl Thbs2 Tmem132c Tmem204 Tmem255a Tnc Trim54 Ufsp1 Vegfd Vgll2

Study: GSE45968
